# CRCGN012_HEPG2_24H:L14

Organism: Homo sapiens
Source: Harmonizome dataset Carcinogenome Chemical Perturbation Carcinogenicity Signatures
Set type: small molecule perturbation
Association: gene-small molecule perturbation associations by differential expression of gene following small molecule perturbation
Measurement: gene expression by L1000 assay

safrole 20.1 um perturbation at 24 h in HEPG2 (Carcinogenome)

Increased expression (18):
- NUDT9 (nudix hydrolase 9)
- P4HTM (prolyl 4-hydroxylase, transmembrane)
- MAMLD1 (mastermind like domain containing 1)
- ADRB2 (adrenoceptor beta 2)
- ABCC5 (ATP binding cassette subfamily C member 5)
- UBQLN2 (ubiquilin 2)
- PRR15L (proline rich 15 like)
- STK10 (serine/threonine kinase 10)
- CHMP6 (charged multivesicular body protein 6)
- CBR3 (carbonyl reductase 3)
- MAP3K4 (mitogen-activated protein kinase kinase kinase 4)
- GSTZ1 (glutathione S-transferase zeta 1)
- GRB10 (growth factor receptor bound protein 10)
- REV1 (REV1 DNA directed polymerase)
- MRPL18 (mitochondrial ribosomal protein L18)
- MANBA (mannosidase beta)
- STK26 (serine/threonine kinase 26)
- VAMP8 (vesicle associated membrane protein 8)

Decreased expression (20):
- LDHD (lactate dehydrogenase D)
- CCNB2 (cyclin B2)
- DNM1L (dynamin 1L)
- VAT1 (vesicle amine transport 1)
- MRPS2 (mitochondrial ribosomal protein S2)
- YTHDF1 (YTH N6-methyladenosine RNA binding protein F1)
- IARS2 (isoleucyl-tRNA synthetase 2, mitochondrial)
- TRIB3 (tribbles pseudokinase 3)
- CDKN1B (cyclin dependent kinase inhibitor 1B)
- SLC7A5 (solute carrier family 7 member 5)
- GTPBP8 (GTP binding protein 8)
- VDAC1 (voltage dependent anion channel 1)
- GNAS (GNAS complex locus)
- MAPK13 (mitogen-activated protein kinase 13)
- HMGCS1 (3-hydroxy-3-methylglutaryl-CoA synthase 1)
- ATP6V1D (ATPase H+ transporting V1 subunit D)
- FANCF (FA complementation group F)
- ERBB2 (erb-b2 receptor tyrosine kinase 2)
- USP6NL (USP6 N-terminal like)
- NR2F6 (nuclear receptor subfamily 2 group F member 6)
